Gene list: CRCGN017_MCF10A.WT.HP_24H:E03
Species: Homo sapiens
Database: Harmonizome dataset Carcinogenome Chemical Perturbation Carcinogenicity Signatures
Description: tetrakis(hydroxymethyl)phosphonium sulfate 11.33 um perturbation at 24 h in MCF10A.WT.HP (Carcinogenome)
Set type: small molecule perturbation
Association: gene-small molecule perturbation associations by differential expression of gene following small molecule perturbation
Measurement: gene expression by L1000 assay

Increased expression (26):
CCL2, STK10, AKT1, ARID5B, NNT, SNAP25, CCDC92, ABHD4, DYRK3, NUCB2, TASOR2, CXCR4, HBB, MYBBP1A, CRELD2, GPR65, SLC68A1, CA3, PFKFB3, RIN3, DHX57, IFNG, PODXL2, BEX2, CYTIP,
SRBD1

Decreased expression (52):
- DNM1L (dynamin 1L)
- YARS2 (tyrosyl-tRNA synthetase 2)
- INTS13 (integrator complex subunit 13)
- MED21 (mediator complex subunit 21)
- DERA (deoxyribose-phosphate aldolase)
- ERGIC2 (ERGIC and golgi 2)
- CAPRIN2 (caprin family member 2)
- TRAPPC3 (trafficking protein particle complex subunit 3)
- MSN (moesin)
- LDHB (lactate dehydrogenase B)
- IARS2 (isoleucyl-tRNA synthetase 2, mitochondrial)
- FASTKD5 (FASTK mitochondrial RNA regulator 5)
- PRPF4 (pre-mRNA splicing tri-snRNP complex factor PRPF4)
- CLPX (caseinolytic mitochondrial matrix peptidase chaperone subunit X)
- RESF1 (retroelement silencing factor 1)
- RNF167 (ring finger protein 167)
- PSMB8 (proteasome 20S subunit beta 8)
- ETNK1 (ethanolamine kinase 1)
- MSMO1 (methylsterol monooxygenase 1)
- BBC3 (BCL2 binding component 3)
- SINHCAF (SIN3-HDAC complex associated factor)
- SGK1 (serum/glucocorticoid regulated kinase 1)
- HMG20B (high mobility group 20B)
- BMAL2 (basic helix-loop-helix ARNT like 2)
- CMAS (cytidine monophosphate N-acetylneuraminic acid synthetase)
- RALGDS (ral guanine nucleotide dissociation stimulator)
- MRPS15 (mitochondrial ribosomal protein S15)
- CD44 (CD44 molecule (IN blood group))
- STK38L (serine/threonine kinase 38 like)
- CCDC91 (coiled-coil domain containing 91)
- SRFBP1 (serum response factor binding protein 1)
- FAM131A (family with sequence similarity 131 member A)
- CD9 (CD9 molecule)
- GDF15 (growth differentiation factor 15)
- ARID4B (AT-rich interaction domain 4B)
- PPP2R5E (protein phosphatase 2 regulatory subunit B'epsilon)
- RLF (RLF zinc finger)
- LAP3 (leucine aminopeptidase 3)
- CLSTN3 (calsyntenin 3)
- ARPC5L (actin related protein 2/3 complex subunit 5 like)
- KATNA1 (katanin catalytic subunit A1)
- SLC31A1 (solute carrier family 31 member 1)
- RHOC (ras homolog family member C)
- CAB39 (calcium binding protein 39)
- NAA15 (N-alpha-acetyltransferase 15, NatA auxiliary subunit)
- DOHH (deoxyhypusine hydroxylase)
- CD58 (CD58 molecule)
- CNIH3 (cornichon family AMPA receptor auxiliary protein 3)
- RGS2 (regulator of G protein signaling 2)
- FPGS (folylpolyglutamate synthase)
- TM7SF3 (transmembrane 7 superfamily member 3)
- RECQL (RecQ like helicase)
